Organism: Homo sapiens
Source: Enrichr library Sciplex Drug Perturbation Signatures 2025
Set type: genes differentially expressed after treatment with a drug or compound
Resource: https://jaspar.elixir.no/

Up-regulated or higher (500):
UGGT1, MRPL14, ZMYM4, KANSL1, HMGB1, RNF213, ZNF407, PI4KA, CARM1, VPS8, COPE, RPLP0, SPCS3, LMTK2, INTS1, METTL5, DHRS3, XKR3, FUS, C2CD2, ANKRD11, SYTL2, METAP2, WDR59, UBE2M,
DENND4A, HLCS, LARP4, ARID1A, BRD4, SATB2, YBX3, RPS6KC1, EEA1, CMC2, SLC44A5, BAZ1B, KDELR1, ARFGEF1, ABCB10, TKT, SRPK2, TBC1D22B, SIK3, ALDH9A1, STARD9, SFSWAP, DCAKD, SEC62, SMAGP,
NONO, RHOBTB3, CHCHD3, HAUS2, PEAK1, KHSRP, P4HB, BCL2L1, HDGF, GK5, IP6K1, BCLAF1, CCNT1, UBE2N, ANKRD12, PSMD1, KMT2E, NR2F2, DYNC1H1, STT3B, NBAS, NDUFA5, PIP5K1C, JMJD1C, GPHN,
SLC33A1, SET, ANP32B, RPLP1, PRR11, ITGA5, RBM33, BUD23, PDSS2, GLB1, RPLP2, GATAD2A, TAF3, MLLT10, FARP2, HMGCS1, NSD2, B3GALNT2, LRPPRC, SMAP2, XPO6, NFATC2IP, SMURF2, RSL1D1, CEP290,
RYBP, DDX17, VPS72, GART, SH2B3, H2AC6, PHIP, SLC25A21, LARS2, UBE2E1, TSG101, CD163L1, TAOK3, RC3H1, MFGE8, DR1, CAPZA1, VTI1A, DCBLD2, MBD4, RPL9, ANP32A, MCM7, GLS2, MGA,
RACK1, SCN9A, SIRT7, LRIF1, MTHFR, WASF2, COP1, PDE4D, NCOA1, CAMTA1, MCTS1, ABO, CST3, PMEPA1, MUSK, INSIG1, RPL8, CLEC16A, KRT8, ARID3A, CASP8AP2, SLC38A2, PRDM2, LIMD1, TRIM44,
NUMBL, GPBP1L1, UHMK1, MYO9B, FBXW7, LRRC58, NAMPT, KDM4C, CHD1, PABPC4, ACTR3B, RPL27A, ZRANB3, ABHD2, ATL2, KTN1, RNF111, KAT6B, PTP4A3, SAMD8, MTIF2, SEPTIN9, TM9SF3, ZNF217, SYT1,
ZMYM5, MRPL13, EIF5, AMMECR1, AKAP8L, SLC35D4, ADAMTS6, RILPL1, RRM1, G3BP1, EIF3I, ABHD5, TENT2, PCM1, TRPM7, RPL32, RPL19, MEIS2, PMM2, TMEM117, TULP4, ZBTB7A, PLD3, INVS, TTC28,
PPP2R5C, PPP6R3, CNKSR3, MSN, RPS18, ATP2B4, CPSF2, RAB11FIP1, ATP5MC3, CCDC18, HECTD4, ZNF37A, DENR, ASCC3, PRKCB, STAT5B, WASL, TNPO2, FLNB, CLTC, PTP4A2, RANBP1, PDS5B, SEPTIN6, PPM1B,
SF3B3, NGLY1, ARHGAP6, RPL38, HEATR1, ZFP36L2, COG4, ESYT1, FYN, HERC1, MAP3K1, EZR, PABPC1, RPN2, HSPA5, USP8, MKLN1, POLR2L, PHF20, DYNLT1, MTCH2, ACD, IQGAP1, ECSIT, PGK1,
LYRM4, EIF4B, SPIRE1, RPL4, PKM, CLCN3, UPF2, KRT18, TASP1, RPL15, UQCRH, AK2, AK1, ANKLE2, COPB1, LUC7L, NAA25, THOC2, HBA1, LARP1, YWHAE, CSDE1, SUMF1, FOXK2, NUP153,
NFATC3, PPP3CB, HIVEP1, SON, VEGFA, SLC16A1, HNRNPR, ELK4, HUWE1, USP3, RPSA, NVL, CCDC91, CYRIB, SEC22C, WDR41, TEX10, USP32, MAP4, RPS11, PHTF2, PHF19, MAP3K20, LIN54, ENO1,
ZFAND3, SIPA1L3, SNAP29, DNAJC1, SSBP4, TRRAP, RAB10, DENND5A, MLEC, STK40, SLMAP, UBC, VPS26A, HSP90B1, TRIP12, NUF2, CHD9, NUCKS1, PRRC2C, RTN4, EMC3, MLH1, CKAP5, IGF2BP1, CHD1L,
ASAP1, MARCHF3, LRCH3, ALDH1A1, TMSB4X, BICRAL, SNX3, QPRT, ROBO2, RPS23, SNX25, SCLT1, GATAD2B, DIDO1, LTAP1, SMC6, YIF1B, RPS5, LMAN1, DAAM1, CTCFL, RLF, MARK3, MARCHF6, RPL37A,
UBA2, PDS5A, IL6ST, USP9X, SFTPA2, LMLN, MED13, NUDCD3, RNF4, PRKX, XPO1, TM9SF2, FNIP1, H3-3B, ATP13A3, RNF115, RBBP6, DOCK9, RNF19A, SLC38A6, ACAP2, AMBRA1, PSMA5, CLN8, DHCR7,
RAPGEF1, CALR, ZBTB35, RNASE3, PA2G4, BTN3A3, HSPA8, MED15, LRBA, YWHAB, PPP1R3A, COASY, RBM39, GDNF, PPP6R1, RSRP1, KLHDC10, TAOK1, CTNNA1, AARS1, RNF24, ATP1A4, NETO2, PDCD7, SPAG9,
TRIR, POLR1A, TXNIP, RAD51B, SARS2, BCAT1, LIN28B, RANBP2, DDX56, HBG2, RPL10A, ST3GAL2, FTH1, PHF14, ARHGAP18, RO60, PTPRA, HIPK2, USP49, MACO1, RBM15, AGO2, RHOG, NUDT3, ENSA,
RPS9, SACM1L, UBL4A, GFPT1, IGF2BP2, STAM, UBE2G2, NCOA2, MAN1A1, SNRPA1, KHDRBS1, LIMS1, PAPOLA, GIT2, HSPA4, RPL35, TRPS1, SMARCC2, FTL, MDN1, BLVRB, FBXO9, TM9SF4, RPS7, TPI1,
PLEKHA8, RPS12, UBE2D3, NFAT5, MTDH, BRIP1, MTMR14, NUMB, ACTG1, INPP5B, CDC27, LOC112694756, EIF4E, RCSD1, ACTR2, TUBB, PCSK6, DYM, TSR1, DENND5B, SRRM1, NBEAL1, BLTP2, SPATS2, GAPDH,
NDUFA1, PPP2R2A, KMT2C, LAMB1, NIPBL, FHIT, ANXA11, SNX9, FCHSD2, ST6GAL1, NEK7, COPZ1, ZBTB43, SENP6, MKNK2, KMT2A, USP15, TSLIG1, MAST2, CPED1, WDR25, ATF5, CDK6, NUDC, DDX50

Down-regulated or lower (498):
NUP188, ORC3, CD2AP, TELO2, MYH9, PDE3B, NLRP1, NIBAN1, TFF1, CAPN1, CALN1, TBX18, NDUFAB1, CRKL, ARL13B, MCF2L2, TMEM245, ATP8B2, GABRG3, PTPRJ, SORCS1, PCSK7, DYNC2I1, TNRC18, ABL2,
MPHOSPH9, PIP5K1B, SMC5, DYNLL1, INO80, CDC42BPA, CPSF7, CAB39, FYCO1, USP28, ANTXR2, ZBTB44, ELOC, NDC1, NDUFAF6, ZFR, RPS15, NRDC, SCYL2, SELENOF, NFX1, SSR1, SASH1, CHD8, RABGAP1L,
IMMP2L, ODR4, ARIH1, ZC3HAV1, RNASE1, PPIP5K2, ANLN, CCAR1, ZNF83, STAT5A, ARMC8, POMP, GLYR1, PIP4K2A, HDAC3, TPX2, YES1, EEF1D, LCOR, AEBP2, MAP1B, OCIAD1, SHPRH, TMEM167A, ELOVL5,
CDK19, EYA3, KYAT1, EEF2, UBAC1, UFD1, MCAM, BMAL2, AKAP9, SNRNP70, RAB8B, ABHD3, KIF2C, NEBL, SAMSN1, STT3A, HMMR, MVD, L2HGDH, GOLIM4, LAPTM5, PPM1F, FYB1, MYB, GAPVD1,
RBM14-RBM4, SETD2, GGA3, PCCA, DNAJC7, HDAC8, CHST12, TAB2, TPP2, ZNF106, ANKRD28, CNOT1, UBAP2L, CD55, PCDH9, SLC6A6, ANK1, RBM6, LDLR, NCAM2, MSI2, BBX, YIPF4, IWS1, CSPP1,
DMXL2, SLC7A11, BRAF, AOPEP, SMIM44, STIP1, CMBL, UBR5, BICD1, CDC42SE2, UNC13D, WTAP, GINM1, AHDC1, SRP72, NALF1, SLC25A37, IDH2, SPPL2A, UBN2, LTBP1, RELN, WDR82, PSMD4, H2BC8,
ANKRD27, DCAF12, FER, KAZN, FBXL20, MOB1B, ALDH1A2, BCAS3, PTTG1IP, UBR3, ADIPOR2, NFE2, NOPCHAP1, NR2C1, BTBD1, SUCLG2, FNBP4, PLEKHA5, KRTAP11-1, USP4, CNOT4, STRBP, MARCHF7, SLC44A2, CEP57L1,
P4HA1, TMEM43, CR1L, GPR158, BMP2K, GLMN, ZNF3, RAB12, RRP36, NCOA3, FDFT1, SCAF4, HOOK3, PKIB, LTBP4, COLGALT2, DSCAM, VPS13A, DENND1A, PRKDC, MFN2, MACC1, DMD, NKTR, CCNA2,
STAU2, SERINC5, TAMM41, ACSL3, CNOT10, CFAP20DC, GLO1, FBXL13, B4GALT5, VPS13D, ACSM3, DIAPH1, EIF5B, UBE2L3, RPAP1, PPP1R12A, ZNF609, REV3L, PLCD1, TRUB2, EFTUD2, CPPED1, CFDP1, FAM168B, PLCL1,
CYTH3, HSDL2, SCAI, RHOH, DST, GLUL, TRIM37, RUNX1, TIMP1, MOSMO, GFOD1, RCOR1, SINHCAF, MAPKBP1, RPAP3, ZMYND8, PAXBP1, PIBF1, CCNF, LARP4B, FANCC, CCNY, ACSS2, TMEM267, ZFPM1,
EIF2S3, DNMT1, ITCH, ATAD2, LMBR1, ARID2, UBAC2, XPR1, SERGEF, CALU, PRKCA, FASTKD1, HSPD1, UBE2D2, SCAND3, E2F3, CBFA2T3, PLOD1, NOP53, KDM5A, SIK2, ACBD6, MIA2, TSC1, GPC5,
SREBF2, MBNL1, PRNP, MAN1A2, EIF4G2, FDPS, WWC2, CEP192, ABL1, UBR1, GALNT5, SUPT16H, DTL, RCL1, CDK8, GNPDA1, ATG2B, GNAQ, EIF3B, LEPROT, ZNF644, UTRN, ESD, WT1, TEC,
EZH2, MACF1, ATG7, SPTBN1, ST3GAL3, STXBP5, KPNB1, SLC38A1, IREB2, PPIP5K1, DDX46, CLIP2, CMIP, SMYD3, USP6NL, PPA2, FRRS1, UBAP2, AIG1, ADAMTS3, ZFPM2, GSR, SLCO2B1, GNGT1, MAML3,
MAPK8IP3, MTFR1, PARN, TNPO1, ZCCHC7, SCMH1, ACTN4, UBR4, LUZP1, ROCK2, CCDC138, MCEE, STRN3, LRP12, SQLE, DAND5, JARID2, IGBP1, KIAA1328, H2BC15, STX3, CFAP161, MMS22L, UPF3A, MAP3K4,
KRIT1, ARL15, QTMAN, VASP, GMPR, SKA2, SP3, PDE8A, UBE2O, MFSD8, CMC4, DCHS2, CMTR1, CAPZB, CAPRIN1, MAPK14, UBE4B, ACSL4, H4C8, SEH1L, PHF21A, MAP3K5, CDK12, MYLIP, HP1BP3,
WDR27, TRPC4AP, WDR7, ADGRV1, PHKB, NCOA4, RERE, XRCC4, GTF2E2, ATF7IP2, BRCA1, NUP107, GSE1, MEF2C, ATAD5, NPLOC4, RANBP9, AGO1, PKN2, FAM193A, CTDSPL2, LIMK2, GALNT2, SCAF8, WDR62,
AHCTF1, WDPCP, PSMB1, TAPBP, NCR3LG1, NSUN2, NCALD, MAPK6, VWDE, TTC3, SRSF4, TAF4B, HMBOX1, SYNGAP1, TAF15, FTO, MACROD1, PDIA5, CHD4, EMP3, R3HDM1, COPA, CDK13, UBXN2A, ABCC4,
ZNF146, SHLD1, SLAIN2, SENP5, SLF2, RASSF3, GOLM2, TBC1D22A, NPHP4, RAD54L, CENPC, WWOX, HDAC1, MYO1D, PARK7, SNX5, AGPAT5, PDXDC1, PPP6R2, SNX29, ZDHHC17, SOS1, DCTN4, ADAMTSL4, TMEM41B,
HNRNPA2B1, KDM4B, RICTOR, ANO10, RB1, DDX42, OTUD7B, SCAF11, TFPI, DBT, EPB41, CHKA, SEMA4B, TSTD2, NCAPG2, NR2C2, HIPK1, SETD5, PRELID2, KIAA1958, TFCP2, GPBP1, CARS1, KDM5B, RSL24D1,
PRKRIP1, PHAF1, FAF1, LTN1, CTNNB1, SLC10A7, NDUFS4, VAPA, BROX, RPS6, JAK1, CATSPERB, CLIC1, MYO18A, TOR1AIP2, PAFAH1B1, VDAC1, FRYL, SLC2A1, MAPK1, RNASE12, SCFD2, ZNF785

Set: K562 ENZASTAURIN 1ΜM 24H
